Organism: Homo sapiens
Source: Harmonizome dataset LINCS L1000 CMAP Signatures of Differentially Expressed Genes for Small Molecules
Set type: small molecule perturbation
Association: gene-small molecule associations by differential expression of gene following small molecule perturbation
Measurement: gene expression by L1000 assay

Increased expression (20):
1060P11.3 BAG3 CPM DNAJA1 DNAJB1 EIF5A HMOX1 HSP90AB1 HSPA1A HSPA6 HSPA8 HSPB1 HSPD1 HSPH1 IKZF1 JMJD6 LIMCH1 NR1H2 PPP1R15A SERPINH1

Decreased expression (31):
REG1A APOLD1 ABAT RIDA ZDHHC11 STC1 MAOA JADE2 SGK1 CCND2 IMPA1 PDK4 TFPI2 TIPARP PODXL IGL FAS GDF15 AREG IER3 APP CA12 TFF1 CCNB1 S100A14
IGFBP2 HP KCNJ15 TSC22D3 KYNU RHOBTB3

Gene list: BRD-A39996500_radicicol_HME1_3_h_0.04_um
